Gene list: CRCGN017_MCF10A.TP53.M_24H:C10
Species: Homo sapiens
Database: Harmonizome dataset Carcinogenome Chemical Perturbation Carcinogenicity Signatures
Description: lg100268 10.0 um perturbation at 24 h in MCF10A.TP53.M (Carcinogenome)
Set type: small molecule perturbation
Association: gene-small molecule perturbation associations by differential expression of gene following small molecule perturbation
Measurement: gene expression by L1000 assay

Increased expression (46):
MTHFD2 CASP2 RBP4 PCK2 TRIB3 GRB10 SSR3 AARS1 PHGDH ASNS SNAP25 NR3C1 SERPINE1 FHL2 IL1B ATF4 GARS1 PYCR1 SHMT2 CARS1 CHAC1 SLC1A4 PSAT1 STT3A EIF2S3
PRR3 TBC1D16 MMP1 TIAM1 HMGA2 PRPF39 ACAA1 XPOT MTA2 NUCB2 FOS CAPRIN2 CWF19L1 SMU1 EGR1 STX1A RBBP5 PKIG SLC22A3 GNA15 ADSL

Decreased expression (42):
- HOXA5 (homeobox A5)
- RGS2 (regulator of G protein signaling 2)
- ATF5 (activating transcription factor 5)
- HAT1 (histone acetyltransferase 1)
- DNAJB1 (DnaJ heat shock protein family (Hsp40) member B1)
- HMGCS1 (3-hydroxy-3-methylglutaryl-CoA synthase 1)
- TRAPPC3 (trafficking protein particle complex subunit 3)
- ADRB2 (adrenoceptor beta 2)
- SCYL3 (SCY1 like pseudokinase 3)
- PRR15L (proline rich 15 like)
- SLC5A6 (solute carrier family 5 member 6)
- NSDHL (NAD(P) dependent 3-beta-hydroxysteroid dehydrogenase NSDHL)
- NR2F6 (nuclear receptor subfamily 2 group F member 6)
- CD320 (CD320 molecule)
- MRPL34 (mitochondrial ribosomal protein L34)
- TUBA4A (tubulin alpha 4a)
- SYNE2 (spectrin repeat containing nuclear envelope protein 2)
- DDX6 (DEAD-box helicase 6)
- LLGL2 (LLGL scribble cell polarity complex component 2)
- MSMO1 (methylsterol monooxygenase 1)
- BLCAP (BLCAP apoptosis inducing factor)
- S100A4 (S100 calcium binding protein A4)
- CLDN4 (claudin 4)
- HEXIM1 (HEXIM P-TEFb complex subunit 1)
- DNAJA3 (DnaJ heat shock protein family (Hsp40) member A3)
- HERC6 (HECT and RLD domain containing E3 ubiquitin protein ligase family member 6)
- OCEL1 (occludin/ELL domain containing 1)
- PSMD3 (proteasome 26S subunit, non-ATPase 3)
- RAB11FIP1 (RAB11 family interacting protein 1)
- ABHD4 (abhydrolase domain containing 4, N-acyl phospholipase B)
- BABAM1 (BRISC and BRCA1 A complex member 1)
- MGRN1 (mahogunin ring finger 1)
- CDR2L (cerebellar degeneration related protein 2 like)
- HMGCR (3-hydroxy-3-methylglutaryl-CoA reductase)
- INPP4B (inositol polyphosphate-4-phosphatase type II B)
- KXD1 (KxDL motif containing 1)
- MAPK3 (mitogen-activated protein kinase 3)
- PLEKHM2 (pleckstrin homology and RUN domain containing M2)
- VAMP8 (vesicle associated membrane protein 8)
- RLF (RLF zinc finger)
- MAP7D1 (MAP7 domain containing 1)
- CDK20 (cyclin dependent kinase 20)
